# lobeline-1770

Organism: Homo sapiens
Source: Harmonizome dataset CMAP Signatures of Differentially Expressed Genes for Small Molecules
Set type: small molecule perturbation
Association: gene-small molecule associations by differential expression of gene following small molecule perturbation
Measurement: gene expression by microarray

Increased expression (99):
ROBO4, CNTFR, TMCC2, AGRN, CACYBP, EXD3, CCZ1, GNL1, ALDH3B1, RAB2A, TRIM29, PBX2, MT3, CLCN7, TRAPPC14, LILRA4, CACNA1A, MFSD11, PADI1, SPDEF, CRYBG2, TRAPPC9, UBTD1, FZR1, PTGER3,
PSEN2, KIF3C, SCN5A, CACFD1, NCR2, GIT1, PPARA, PRB3, PAX2, DSPP, OR10H1, KIR2DL5A, BMP2K, KRT8, MOB3B, CCDC40, MIIP, COMT, PHF3, KIF25, TRMT61A, SLC11A1, SLC6A11, CLTA, FSCN1,
ATP8B2, NPEPL1, RAB40B, LLGL1, TMT1A, TYR, MYF6, FOXC1, CORT, DUSP26, VGF, CRTC1, CLPS, ERN2, BIRC7, PRDM14, IGHA1, F7, GPX3, TUT1, ARHGAP44, MUC5AC, CPM, MYL6, MRC2,
SFN, IQCC, CIITA, ARTN, PLCG1, SSX3, LIMS2, CHRNA2, CADM3, KCNJ5, USF2, PRB1, ADRA2B, POMT2, POU5F1B, SLC22A14, DDX54, HOXD9, ZFHX2, EFR3B, KCNF1, SLC5A5, FBRS, HAMP

Decreased expression (100):
UBAC1, MAFB, CCNL2, DHX8, FADS2, HSPB1, SLC9A8, CAPN1, CDCA3, OSGEPL1, ARL4A, YIPF1, PCTP, MYLIP, DPF2, KEAP1, HARS1, SNX17, RCC1L, CACNA2D3, LTA4H, GNAI2, WDR6, BIN2, LIG1,
GPS2, POU2F1, NADSYN1, PTOV1, PCNA, CHAC1, SLC5A6, WDR18, GOLGA3, PAGR1, GEMIN6, MON1B, MRPL28, ABT1, UBE2M, PIN1, GALE, BYSL, PUDP, ANKFY1, RSAD1, ZDHHC4, DYRK4, SNX6, COMMD9,
RAB4B, CZIB, NPLOC4, YJU2B, SLC3A2, SEMA4A, WASHC3, PIGN, GPATCH2, PIGT, DCXR, OIP5, DNAJC3, NOD1, JPT1, ORC3, H1-10, TMEM109, NDE1, SLC25A40, THOC6, MFSD12, RASSF1, PPP4C, RWDD2B,
MFHAS1, MRPS28, RBM10, COMMD8, SMG9, UROS, UFD1, TAF12, APOC2, POLD4, ZNF426, CLDN15, ORC1, AP1G2, NUP93, CHST11, PSME1, NAGK, MYBL2, MRPS34, SP140L, NRBP1, IMPDH1, CNP, CCL20
